Organism: Homo sapiens
Source: Harmonizome dataset LINCS L1000 CMAP CRISPR Knockout Consensus Signatures
Set type: gene perturbation
Association: gene-gene associations by differential expression of gene A following perturbation of gene B
Measurement: gene expression by L1000 assay

Increased expression (250):
COMP, SRC, AZGP1, ALCAM, MAP7, CXCL9, STK10, LGR5, CASP2, AMIGO2, BIN1, THBS1, LYZ, GPX1, COQ8A, TOX3, CSF2RB, LRRC15, TSPO, SCGB2A2, GZMK, GZMA, STAP2, ZBTB18, IL7R,
GAS1, S100A8, CST7, CCL19, TFPI2, NKG7, COL10A1, GZMB, MNAT1, ALDH2, LTB, CFB, PSMB9, PLAAT3, CCN2, NRIP3, VCAM1, GDF15, FPGS, EREG, CCL5, PUF60, DIPK1A, FGFR1, MMP9,
NNMT, WT1, SLC44A4, BIK, PXDC1, ATP8B1, PLA2G7, GBP1, DSE, GATA6, THBS2, CTSW, GREM1, SLC27A2, DNAJC12, CD9, FCER1A, CPB1, ADI1, NAT1, AMOTL2, IKBKE, CD8A, SDC1, HOXB2,
JMJD6, CRIP1, CYFIP2, COL16A1, BASP1, CILP, SPON2, GNLY, TPM2, ATF3, CXCL10, MXRA7, PTGES, TMEM63A, UBE2G2, TBC1D8, IFI6, BTG1, PLIN1, FIS1, SRGN, C1S, PLEK, NDUFS7, IDO1,
LST1, DUSP5, ACP5, HSD11B1, SLC1A1, IL20RA, FERMT1, INHBA, POF1B, DEGS1, TAP1, IFRD2, PIN1, KLRK1, MICAL2, HNRNPL, AGTR1, DCN, IFI35, COL11A1, ITK, DAB2, GLYAT, TNFAIP2, LSP1,
CDCA4, PCNA, SLAMF7, TRIM16, ACTN1, IL15, XPNPEP1, CCNA2, NUTF2, ADIPOQ, HLA-DQA1, KRT23, DSC1, CD52, SMAD7, SEPTIN4, GGH, PLA1A, ATP10B, NEDD4, CD82, TGFB1I1, BHLHE41, PTPRCAP, GZMH,
CLIP2, ALDH1B1, NUSAP1, PPBP, TYROBP, PSMB10, MYRF, PXDN, TARP, MEOX1, TEX30, DIXDC1, FA2H, PSMD13, ANXA9, FABP4, CEL, KANK1, BCL2L14, HSPA1A, AADAC, GPR171, ELF3, ECM1, ACTN4,
FDXR, BICC1, PTPN3, IER2, STK32B, GARRE1, C1R, DHCR24, SPINK1, MINPP1, GPX4, ABCA2, HOXC6, FBXW12, CHAC1, MRPS16, GJB1, PERP, BUD23, EEF1D, GOLT1B, ENO3, ATP10A, SLC38A1, CENPB,
GTF2H3, HMGCS2, TMEM40, LMNB2, SERPINB7, PCBP4, ACADVL, DOCK10, PTPRD, HIP1R, RAB32, CDK9, TIMM13, P4HA1, ATP7B, SCGB1D2, HOXB6, ACOT9, AOX1, DOHH, GADD45GIP1, CXCL11, SLCO1B3, TNFRSF25, ELN,
CXCL12, SSNA1, CYP2E1, NDUFB8, IL32, SFXN3, TLCD3A, C1QTNF3, TNFRSF14, AREG, PDP1, DDX21, ARPC4, KIAA0930, PDZK1, CCL15, KLK6, GSTO1, CDR2L, CYBB, TCL1A, LOXL2, S100A9, COL5A1, PHLDA1

Decreased expression (249):
MGP, IGFBP5, GNAS, GPM6B, TSPAN7, CPE, HEY1, RCBTB2, MEF2C, PLPP3, LMO3, ID1, CD93, LDB2, MRTFB, ARHGEF3, RGCC, TMT1A, ACKR3, MAOA, TBX2, PRAME, PLCB1, A2M, GULP1,
ABHD4, CADM1, SFTPB, GSTM3, CHI3L2, SPARCL1, PTGER4, LPAR6, GREB1, ADGRL2, PLK2, HHEX, ID3, DPYD, COLEC12, OXA1L, TFPI, THSD7A, SLC2A5, AKR1C3, RNASET2, CLEC2B, CSRP3, OLFML2A, IGF2BP3,
ARG2, GJA1, GPC3, TENT5A, RGS5, HSPB8, LMO2, MECOM, CDA, FABP7, UCHL1, CRABP1, SERPINI1, ZFP36L2, PPL, COL15A1, ALDH1A2, GPX3, TUBB2B, CREB3L2, F13A1, EDN3, CDH1, DMD, TRPS1,
NEFM, SLC2A3, ELOVL2, FKBP5, AKR1B10, PNMA8A, PLTP, TOX, FCGBP, SERPINA3, CD200, AHCYL2, LAMA4, NPTX2, CHST2, IGSF1, NMB, ABCG2, HMGCS1, EDNRA, SMARCA1, DLK1, VEGFA, GOLGA8H, ALDH3A2,
PCDH17, SFTPA2, FGG, ITPR1, FLT1, TRAF3IP2, NCAM1, NFKBIE, CAV1, INHBB, GALC, CD99, AQP1, SLC16A1, IFT57, STX12, GLUL, STC1, FOXG1, SLIT1, AKR1C2, ARMCX2, IDH1, CD34, IKZF1,
ZNF331, ADGRF5, CNOT4, TBC1D1, LYL1, ARHGAP6, SOBP, NRCAM, NEAT1, RSRP1, EIF4G1, AHNAK, HILPDA, CCNG1, SNX7, AKR1C1, AQP4, GNAQ, ARL4A, IL13RA2, ABAT, SEC14L1, ENTPD1, CHN1, LCP2,
DIO2, SLC6A14, HS2ST1, HACD3, NID1, KDR, NRGN, ME2, MAF, ZC3HAV1, SLPI, DCLK1, OPN3, CYBRD1, EGFL6, DDR2, WIF1, EPS8, CAPN6, GARS1, AGR2, NDP, TWIST1, KIF1A, CP,
MTUS1, ESD, MAFB, COL21A1, PLVAP, HIPK1, ANOS1, ASXL2, FOLR1, ANGPT1, PTN, COG5, OLFM1, SCD5, ATP1A2, SELENOP, EPCAM, CCNB1, ITM2A, SDC2, REV3L, NBPF10, PITX1, CHODL, KLF10,
RB1, CD302, SPRY1, POSTN, NELL1, IQGAP2, HIRA, C1orf54, GALNT3, ROBO1, MDFIC, MAST4, CDC42, MYH11, MPPED2, CTNNA2, LTA4H, PRPH, PRKD3, NOTCH3, SFTPC, G6PD, TUBA1A, PROM1, MEN1,
WASF2, RREB1, CLEC3B, FCGR2A, IMMT, CCDC88A, SELENBP1, FZD5, SLC35G2, SLIT2, TMX4, STOM, OPHN1, PLPPR4, MAGEA3, KRT19, SLC7A7, IL6ST, SATB2, SVIL, HPGDS, C14orf132, SERPINA1, BLTP2

Gene list: NDUFC2
NADH dehydrogenase (ubiquinone) 1, subcomplex unknown, 2, 14.5kDa.  (NCBI Entrez Gene Database, 4718)
Link: https://ncbi.nlm.nih.gov/gene/4718
